Organism: Homo sapiens
Source: Enrichr library LINCS L1000 Chem Pert
Set type: genes differentially expressed after treatment with a drug or compound
Resource: https://clue.io/

Up-regulated or higher (56):
NPR2 CACYBP CAPNS1 CLCA2 CPN2 LPAR2 FAM149B1 ZNHIT6 CCHCR1 FRMD8 DENND3 CD207 LSR OPLAH ARMCX6 ZSCAN2 ELAVL1 BRD4 PPP2R5D DPT TPD52L2 ZNF783 GABRR2 ZNHIT2 ALDH18A1
ZNHIT3 CD7 SGCB ZNF79 GATA4 ZNF787 MMP1 XPNPEP2 CD55 AOAH MTCL1 ABCC8 BICD2 BNIP3L HDC ARHGAP15 CAPN9 EGF CD53 CREB1 ACRV1 EZH1 EID1 LINC00588 TSEN2
ATP2B3 TSPAN6 GP9 DCLK1 CYB5B APOA1

Down-regulated or lower (43):
- ADRA1A (adrenoceptor alpha 1A)
- AGO2 (argonaute RISC catalytic component 2)
- ANO10 (anoctamin 10)
- BTF3P11 (basic transcription factor 3 pseudogene 11)
- CASP6 (caspase 6)
- CFLAR (CASP8 and FADD like apoptosis regulator)
- CTRB2 (chymotrypsinogen B2)
- CTSL (cathepsin L)
- FOXO3 (forkhead box O3)
- GMDS (GDP-mannose 4,6-dehydratase)
- GNB1L (G protein subunit beta 1 like)
- GNL3L (G protein nucleolar 3 like)
- HNRNPA3 (heterogeneous nuclear ribonucleoprotein A3)
- JMJD7 (jumonji domain containing 7)
- JUN (Jun proto-oncogene, AP-1 transcription factor subunit)
- KAZN (kazrin, periplakin interacting protein)
- MAP2K2 (mitogen-activated protein kinase kinase 2)
- MEIS3P1 (Meis homeobox 3 pseudogene 1)
- MT1G (metallothionein 1G)
- MTMR7 (myotubularin related protein 7)
- NBR1 (NBR1 autophagy cargo receptor)
- NCR3 (natural cytotoxicity triggering receptor 3)
- NOX4 (NADPH oxidase 4)
- NR4A2 (nuclear receptor subfamily 4 group A member 2)
- NRIP1 (nuclear receptor interacting protein 1)
- NUDT21 (nudix hydrolase 21)
- NUMA1 (nuclear mitotic apparatus protein 1)
- OR10J1 (olfactory receptor family 10 subfamily J member 1)
- PGRMC1 (progesterone receptor membrane component 1)
- PHKA1 (phosphorylase kinase regulatory subunit alpha 1)
- PLSCR2 (phospholipid scramblase 2)
- PLXNB2 (plexin B2)
- PRDM2 (PR/SET domain 2)
- PTMA (prothymosin alpha)
- RASGRP2 (RAS guanyl releasing protein 2)
- RELB (RELB proto-oncogene, NF-kB subunit)
- SLC38A7 (solute carrier family 38 member 7)
- TBC1D1 (TBC1 domain family member 1)
- TBX10 (T-box transcription factor 10)
- TG (thyroglobulin)
- TM4SF1 (transmembrane 4 L six family member 1)
- USP15 (ubiquitin specific peptidase 15)
- ZKSCAN5 (zinc finger with KRAB and SCAN domains 5)

Gene set: CPC018 NPC 24H-cgp 7930-10.0
